# Ralimetinib dimesylate_CFPAC-1

Organism: Homo sapiens
Source: Harmonizome dataset Tahoe Therapeutics Tahoe 100M Perturbation Atlas
Set type: drug perturbation
Association: gene-drug perturbation associations by differential expression of gene following drug perturbation
Measurement: gene expression by RNA-seq

Ralimetinib dimesylate perturbation in CFPAC-1 cell line (Tahoe Therapeutics)

Increased expression (100):
- HSP90AA1 (heat shock protein 90 alpha family class A member 1)
- MT2A (metallothionein 2A)
- CP (ceruloplasmin)
- EFNA5 (ephrin A5)
- B2M (beta-2-microglobulin)
- ALCAM (activated leukocyte cell adhesion molecule)
- ENO1 (enolase 1)
- TMSB10 (thymosin beta 10)
- VIM (vimentin)
- SP100 (SP100 nuclear body protein)
- RPS3 (ribosomal protein S3)
- HLA-A (major histocompatibility complex, class I, A)
- TNFAIP2 (TNF alpha induced protein 2)
- RPL23 (ribosomal protein L23)
- HSP90AB1 (heat shock protein 90 alpha family class B member 1)
- RPL35A (ribosomal protein L35a)
- RPS17 (ribosomal protein S17)
- BICC1 (BicC family RNA binding protein 1)
- ZC3HAV1 (zinc finger CCCH-type containing, antiviral 1)
- PARP14 (poly(ADP-ribose) polymerase family member 14)
- RAD51B (RAD51 paralog B)
- PRELID2 (PRELI domain containing 2)
- LCN2 (lipocalin 2)
- SLC25A37 (solute carrier family 25 member 37)
- RNF213 (ring finger protein 213)
- ISG15 (ISG15 ubiquitin like modifier)
- RPS12 (ribosomal protein S12)
- GBP2 (guanylate binding protein 2)
- ZBTB20 (zinc finger and BTB domain containing 20)
- HIF1A (hypoxia inducible factor 1 subunit alpha)
- KLF6 (KLF transcription factor 6)
- MT1E (metallothionein 1E)
- PHF3 (PHD finger protein 3)
- GPHN (gephyrin)
- TBL1XR1 (TBL1X/Y related 1)
- TMC5 (transmembrane channel like 5)
- BIRC3 (baculoviral IAP repeat containing 3)
- MBNL1 (muscleblind like splicing regulator 1)
- CD47 (CD47 molecule)
- CDK6 (cyclin dependent kinase 6)
- NFKBIA (NFKB inhibitor alpha)
- MX1 (MX dynamin like GTPase 1)
- NCKAP5 (NCK associated protein 5)
- XRN1 (5'-3' exoribonuclease 1)
- MGST1 (microsomal glutathione S-transferase 1)
- BABAM2 (BRISC and BRCA1 A complex member 2)
- IFI16 (interferon gamma inducible protein 16)
- FOXP1 (forkhead box P1)
- IFITM3 (interferon induced transmembrane protein 3)
- MAGI2 (membrane associated guanylate kinase, WW and PDZ domain containing 2)
- IFITM1 (interferon induced transmembrane protein 1)
- TANC2 (tetratricopeptide repeat, ankyrin repeat and coiled-coil containing 2)
- GLIS3 (GLIS family zinc finger 3)
- IFI6 (interferon alpha inducible protein 6)
- PTPRF (protein tyrosine phosphatase receptor type F)
- LOC102724023 (glutamine amidotransferase class 1 domain containing 3B)
- HERC4 (HECT and RLD domain containing E3 ubiquitin protein ligase 4)
- EHBP1 (EH domain binding protein 1)
- RIPK2 (receptor interacting serine/threonine kinase 2)
- SERPINA1 (serpin family A member 1)
- HSPA1A (heat shock protein family A (Hsp70) member 1A)
- EPHA6 (EPH receptor A6)
- SMYD3 (SET and MYND domain containing 3)
- TGFB2 (transforming growth factor beta 2)
- GALNT2 (polypeptide N-acetylgalactosaminyltransferase 2)
- EPAS1 (endothelial PAS domain protein 1)
- PLEKHA4 (pleckstrin homology domain containing A4)
- RPS8 (ribosomal protein S8)
- HSPD1 (heat shock protein family D (Hsp60) member 1)
- PROM1 (prominin 1)
- IRAK3 (interleukin 1 receptor associated kinase 3)
- KIAA1217 (KIAA1217)
- MYO9A (myosin IXA)
- NRG3 (neuregulin 3)
- PDGFC (platelet derived growth factor C)
- MUC4 (mucin 4, cell surface associated)
- TRIO (trio Rho guanine nucleotide exchange factor)
- NRG1 (neuregulin 1)
- NAALADL2 (N-acetylated alpha-linked acidic dipeptidase like 2)
- RPL31 (ribosomal protein L31)
- TMTC2 (transmembrane O-mannosyltransferase targeting cadherins 2)
- ARB2A (ARB2 cotranscriptional regulator A)
- RPS25 (ribosomal protein S25)
- SPIDR (scaffold protein involved in DNA repair)
- MEIS2 (Meis homeobox 2)
- EDN1 (endothelin 1)
- GBE1 (1,4-alpha-glucan branching enzyme 1)
- CD46 (CD46 molecule)
- PDE4D (phosphodiesterase 4D)
- LOX (lysyl oxidase)
- MAML2 (mastermind like transcriptional coactivator 2)
- SCAPER (S-phase cyclin A associated protein in the ER)
- NNMT (nicotinamide N-methyltransferase)
- PCDH7 (protocadherin 7)
- RACK1 (receptor for activated C kinase 1)
- CDKAL1 (CDKAL1 threonylcarbamoyladenosine tRNA methylthiotransferase)
- RBM47 (RNA binding motif protein 47)
- KYNU (kynureninase)
- PMP22 (peripheral myelin protein 22)
- RPL9 (ribosomal protein L9)

Decreased expression (100):
- GAPDH (glyceraldehyde-3-phosphate dehydrogenase)
- IGFBP3 (insulin like growth factor binding protein 3)
- NDRG1 (N-myc downstream regulated 1)
- ERO1A (endoplasmic reticulum oxidoreductase 1 alpha)
- ACTG1 (actin gamma 1)
- UBC (ubiquitin C)
- HSP90B1 (heat shock protein 90 beta family member 1)
- HSPA5 (heat shock protein family A (Hsp70) member 5)
- ITGB1 (integrin subunit beta 1)
- POTEF (POTE ankyrin domain family member F)
- LAMC2 (laminin subunit gamma 2)
- SPAG9 (sperm associated antigen 9)
- EIF1 (eukaryotic translation initiation factor 1)
- TM4SF1 (transmembrane 4 L six family member 1)
- PPARD (peroxisome proliferator activated receptor delta)
- AKAP13 (A-kinase anchoring protein 13)
- ITGA2 (integrin subunit alpha 2)
- EZR (ezrin)
- PTPN12 (protein tyrosine phosphatase non-receptor type 12)
- SPTBN1 (spectrin beta, non-erythrocytic 1)
- LMO7 (LIM domain 7)
- MT1X (metallothionein 1X)
- AKAP12 (A-kinase anchoring protein 12)
- ELL2 (elongation factor for RNA polymerase II 2)
- FLNB (filamin B)
- P4HB (prolyl 4-hydroxylase subunit beta)
- UBA6 (ubiquitin like modifier activating enzyme 6)
- HMGA1 (high mobility group AT-hook 1)
- F3 (coagulation factor III, tissue factor)
- CDCP1 (CUB domain containing protein 1)
- LAMA4 (laminin subunit alpha 4)
- NAMPT (nicotinamide phosphoribosyltransferase)
- MAP1B (microtubule associated protein 1B)
- PTMA (prothymosin alpha)
- DSG2 (desmoglein 2)
- FA2H (fatty acid 2-hydroxylase)
- OPTN (optineurin)
- CANX (calnexin)
- CTNND1 (catenin delta 1)
- MAP1LC3B (microtubule associated protein 1 light chain 3 beta)
- LOC112694756 (uncharaterized LOC112694756)
- PABPC1 (poly(A) binding protein cytoplasmic 1)
- RCOR1 (REST corepressor 1)
- MACF1 (microtubule actin crosslinking factor 1)
- ERRFI1 (ERBB receptor feedback inhibitor 1)
- PLAUR (plasminogen activator, urokinase receptor)
- UBE2H (ubiquitin conjugating enzyme E2 H)
- IER3 (immediate early response 3)
- RAB7A (RAB7A, member RAS oncogene family)
- S100A10 (S100 calcium binding protein A10)
- TMSB4X (thymosin beta 4 X-linked)
- APLP2 (amyloid beta precursor like protein 2)
- RBM39 (RNA binding motif protein 39)
- P4HA1 (prolyl 4-hydroxylase subunit alpha 1)
- SMURF1 (SMAD specific E3 ubiquitin protein ligase 1)
- CALM2 (calmodulin 2)
- ESYT2 (extended synaptotagmin 2)
- RAB1A (RAB1A, member RAS oncogene family)
- RIOK3 (RIO kinase 3)
- MYO5B (myosin VB)
- RPS2 (ribosomal protein S2)
- LRRFIP1 (LRR binding FLII interacting protein 1)
- MXD1 (MAX dimerization protein 1)
- KRT19 (keratin 19)
- PNPLA8 (patatin like domain 8, phospholipase A2)
- CTNNA1 (catenin alpha 1)
- CD55 (CD55 molecule (Cromer blood group))
- PDIA3 (protein disulfide isomerase family A member 3)
- CCNY (cyclin Y)
- RAPGEF2 (Rap guanine nucleotide exchange factor 2)
- KANSL1 (KAT8 regulatory NSL complex subunit 1)
- HOOK2 (hook microtubule tethering protein 2)
- TSC22D2 (TSC22 domain family member 2)
- DIAPH1 (diaphanous related formin 1)
- SYNE2 (spectrin repeat containing nuclear envelope protein 2)
- GRB10 (growth factor receptor bound protein 10)
- ANXA2 (annexin A2)
- FTH1 (ferritin heavy chain 1)
- JUP (junction plakoglobin)
- MEF2A (myocyte enhancer factor 2A)
- ANXA11 (annexin A11)
- PARD3 (par-3 family cell polarity regulator)
- TPM4 (tropomyosin 4)
- ITPRID2 (ITPR interacting domain containing 2)
- BLZF1 (basic leucine zipper nuclear factor 1)
- ITGA6 (integrin subunit alpha 6)
- SEC24A (SEC24 homolog A, COPII component)
- MYH9 (myosin heavy chain 9)
- KDM5B (lysine demethylase 5B)
- WDR45B (WD repeat domain 45B)
- PGK1 (phosphoglycerate kinase 1)
- BCAT1 (branched chain amino acid transaminase 1)
- ADM (adrenomedullin)
- MBOAT2 (membrane bound glycerophospholipid O-acyltransferase 2)
- BCAR3 (BCAR3 adaptor protein, NSP family member)
- MMP14 (matrix metallopeptidase 14)
- NUMB (NUMB endocytic adaptor protein)
- RAB11FIP1 (RAB11 family interacting protein 1)
- FHIP1A (FHF complex subunit HOOK interacting protein 1A)
- ASPH (aspartate beta-hydroxylase)
